Cobimetinib_NCI-H2030
Homo sapiens, Harmonizome dataset Tahoe Therapeutics Tahoe 100M Perturbation Atlas

Cobimetinib perturbation in NCI-H2030 cell line (Tahoe Therapeutics)

Set type: drug perturbation
Association: gene-drug perturbation associations by differential expression of gene following drug perturbation
Measurement: gene expression by RNA-seq

Increased expression (100):
- PM20D1 (peptidase M20 domain containing 1)
- GAPDH (glyceraldehyde-3-phosphate dehydrogenase)
- FGB (fibrinogen beta chain)
- FTL (ferritin light chain)
- RPS8 (ribosomal protein S8)
- FGG (fibrinogen gamma chain)
- STAT3 (signal transducer and activator of transcription 3)
- RPS12 (ribosomal protein S12)
- FGA (fibrinogen alpha chain)
- BASP1 (brain abundant membrane attached signal protein 1)
- KIAA0319 (KIAA0319)
- B2M (beta-2-microglobulin)
- RPL37A (ribosomal protein L37a)
- RPL23 (ribosomal protein L23)
- KTN1 (kinectin 1)
- NNMT (nicotinamide N-methyltransferase)
- RPS6 (ribosomal protein S6)
- RPL19 (ribosomal protein L19)
- PDE4D (phosphodiesterase 4D)
- BMP5 (bone morphogenetic protein 5)
- ATP5F1E (ATP synthase F1 subunit epsilon)
- EIF1 (eukaryotic translation initiation factor 1)
- RPS17 (ribosomal protein S17)
- RPS29 (ribosomal protein S29)
- RPS19 (ribosomal protein S19)
- RPL7 (ribosomal protein L7)
- NAMPT (nicotinamide phosphoribosyltransferase)
- MYOF (myoferlin)
- RPLP1 (ribosomal protein lateral stalk subunit P1)
- RPL36 (ribosomal protein L36)
- RPS3 (ribosomal protein S3)
- RPS2 (ribosomal protein S2)
- EDIL3 (EGF like and discoidin domains 3)
- RPS27 (ribosomal protein S27)
- LGR4 (leucine rich repeat containing G protein-coupled receptor 4)
- KLF6 (KLF transcription factor 6)
- GALNT2 (polypeptide N-acetylgalactosaminyltransferase 2)
- EFNA1 (ephrin A1)
- SCD (stearoyl-CoA desaturase)
- ADAM17 (ADAM metallopeptidase domain 17)
- PRR16 (proline rich 16)
- MAP3K2 (mitogen-activated protein kinase kinase kinase 2)
- IL6 (interleukin 6)
- RPL9 (ribosomal protein L9)
- SOD2 (superoxide dismutase 2)
- LGALS1 (galectin 1)
- P4HA1 (prolyl 4-hydroxylase subunit alpha 1)
- RPS20 (ribosomal protein S20)
- CNRIP1 (cannabinoid receptor interacting protein 1)
- SYNE2 (spectrin repeat containing nuclear envelope protein 2)
- RPL35A (ribosomal protein L35a)
- ITGAV (integrin subunit alpha V)
- PSMA7 (proteasome 20S subunit alpha 7)
- NAP1L1 (nucleosome assembly protein 1 like 1)
- NR4A2 (nuclear receptor subfamily 4 group A member 2)
- UQCRB (ubiquinol-cytochrome c reductase binding protein)
- RPS25 (ribosomal protein S25)
- ENO1 (enolase 1)
- RPL12 (ribosomal protein L12)
- MRTFA (myocardin related transcription factor A)
- MAP1LC3B (microtubule associated protein 1 light chain 3 beta)
- HSPB1 (heat shock protein family B (small) member 1)
- ARRDC3 (arrestin domain containing 3)
- HSP90AB1 (heat shock protein 90 alpha family class B member 1)
- FHIP1A (FHF complex subunit HOOK interacting protein 1A)
- ID3 (inhibitor of DNA binding 3)
- COX4I1 (cytochrome c oxidase subunit 4I1)
- POTEF (POTE ankyrin domain family member F)
- ANXA1 (annexin A1)
- RBMS3 (RNA binding motif single stranded interacting protein 3)
- PDIA3 (protein disulfide isomerase family A member 3)
- RAB6A (RAB6A, member RAS oncogene family)
- NFKBIA (NFKB inhibitor alpha)
- OGA (O-GlcNAcase)
- CLU (clusterin)
- S100A9 (S100 calcium binding protein A9)
- IFNAR2 (interferon alpha and beta receptor subunit 2)
- DNAJC1 (DnaJ heat shock protein family (Hsp40) member C1)
- GGNBP2 (gametogenetin binding protein 2)
- NUCKS1 (nuclear casein kinase and cyclin dependent kinase substrate 1)
- RPS10 (ribosomal protein S10)
- ISG15 (ISG15 ubiquitin like modifier)
- CXADR (CXADR cell adhesion molecule)
- RPL8 (ribosomal protein L8)
- PABPN1 (poly(A) binding protein nuclear 1)
- RPS5 (ribosomal protein S5)
- RPLP2 (ribosomal protein lateral stalk subunit P2)
- S100A10 (S100 calcium binding protein A10)
- RPS15 (ribosomal protein S15)
- RPL37 (ribosomal protein L37)
- GPX4 (glutathione peroxidase 4)
- PDIA6 (protein disulfide isomerase family A member 6)
- RPS23 (ribosomal protein S23)
- RPLP0 (ribosomal protein lateral stalk subunit P0)
- ELL2 (elongation factor for RNA polymerase II 2)
- TPD52 (tumor protein D52)
- GBE1 (1,4-alpha-glucan branching enzyme 1)
- GPRC5A (G protein-coupled receptor class C group 5 member A)
- HIF1A (hypoxia inducible factor 1 subunit alpha)
- NPEPPS (aminopeptidase puromycin sensitive)

Decreased expression (100):
ROBO2, THSD4, GRAMD1B, TXNRD1, DOCK4, PITPNC1, PARD3, TM4SF1, UBASH3B, SVIL, HSP90AA1, NRG1, HDAC9, TFPI2, SRGAP1, BICC1, STC1, FMNL2, CXCL8, HSPA5, CMIP, SLC38A2, SIPA1L1, MAML3, FAM107B,
ERRFI1, MKLN1, RPS4Y1, ERBIN, APP, NAV3, RERE, SHANK2, DOCK5, ANKRD11, GLIS3, TBC1D8, CSGALNACT1, EGFR, PTK2, ITGA2, MTHFD1L, ASH1L, KCNQ5, XRCC5, AKAP12, ECT2, WDR43, ASAP1, IER3,
ARHGEF28, NHSL1, USP34, MBNL1, SAMD4A, ZFAND3, AK1, MCL1, HNRNPA2B1, NEDD4L, MACF1, FLNB, VPS13B, TRIO, AGO2, MTHFD2L, CDH4, KYNU, UTRN, SLC4A7, OSMR, EGR1, MT2A, CRIM1, EFNA5,
TMEM131, IGF2, DYNC1H1, CYRIB, LDHA, DGKD, ITGB1, FGD6, THBS1, RAD51B, RICTOR, HMGA2, DST, RAD21, MAPK8, NFAT5, SLC38A1, BCAR3, SMAD2, SPRED2, TBC1D5, RASAL2, AGAP1, MSRB3, LAMB1
